Organism: Homo sapiens
Source: Enrichr library RNAseq Automatic GEO Signatures Human
Set type: genes differentially expressed between conditions of a GEO RNA-seq study

Up-regulated or higher (250):
ABCA13 ABHD2 ACSL3 ACTB ACTN4 AK4 ALDH1A3 AMOTL1 ANXA2 AP2M1 ARHGDIA ARL6IP1 ATP1A1 ATP1B3 ATP5F1B BACE2 BCLAF1 BNIP3 BZW1 C1orf21 CADM3 CALM2 CALR CAPS CBX5
CD109 CD59 CDC42EP3 CDK2AP1 CEMIP2 CENPF CERT1 CFL1 CILK1 CKAP4 CNP CNTNAP3 CNTNAP3B COL11A1 COL12A1 COL4A1 COL4A2 COL8A1 COL9A3 COTL1 CYB5R3 DAAM2 DAG1 DHCR24 DHRS3
DHX9 DNMT1 DUT EMILIN1 ENO1 ERBB3 ESPL1 EXTL1 FAM20C FAM3C FAM78B FANCI FASN FBN2 FEN1 FGFRL1 FLNB FLRT3 FN1 FOXM1 FOXRED2 FREM2 FRMD8 FSCN1 GALNT2
GAPDH GAS7 GDF11 GNAI2 GPI GPX1 H2AX H2AZ1 H2AZ2 H3-3B HIVEP3 HMCN1 HMGB1 HMGN2 HNRNPA1 HNRNPA2B1 HNRNPC HNRNPM HNRNPR HNRNPUL1 HPS5 HR ID3 IGFBP5 IGSF3
INCENP INHBA INPP5F IQGAP3 ITGA3 ITGA6 ITGB1 ITGB3 ITGB8 ITPK1 ITPRID2 KLF9 KPNA2 LAMA4 LAMB1 LDHA LGALS1 LMNB2 LMO7 LOXL2 LOXL3 LRATD2 LYPD1 MAGED1 MAP4K4
MARCKSL1 MCAM MCM2 MCM3 MCM4 MCM5 MCM7 MCM8 MGAT5 MGLL MLEC MMP16 MMP2 MT-ATP6 MT-CO1 MT-CO2 MT-CO3 MT-CYB MT-ND1 MT-ND2 MT-ND4 MT-ND4L MT-ND5 MTCL2 MTRNR2L12
MYH10 NCAPD2 NCAPD3 NCAPG2 NES NFATC2 NID1 NONO NREP NUCKS1 OBSL1 PAM PARP1 PCDHGC3 PCNA PEG10 PFKFB3 PFN1 PGAM1 PGK1 PHF19 PHLDA1 PKM PLAT PLK2
PLOD2 PLP1 PLXNB3 PMEPA1 PODXL PPIA PRC1 PTCH1 PTGFRN PTMA PTN PTPRZ1 PXDN PXN PYGB RAB1B RACGAP1 RCAN1 RNF145 S100B SDC3 SEC14L2 SELENON SEMA3B SERPINA3
SERPINH1 SLC20A1 SLC26A2 SLC2A1 SLC5A3 SMC1A SMC2 SMC4 SNRPB2 SNX1 SOX10 SOX2 SPARC SPATA13 SRSF2 SRSF3 ST8SIA5 STMN1 SYNM TACC3 TAGLN2 TEAD1 TFAP2C TGFA TGFBI
THBS1 THBS2 TIMP2 TIMP3 TINAGL1 TMPO TNFRSF19 TNS3 TPI1 TPX2 TRA2B TRIB2 TUBA1A TUBA1B TUBB TUBB3 TUBB4B TYMS UBA1 UBE2S VCAN VIM WWP2 WWTR1 ZCCHC24

Down-regulated or lower (250):
SEL1L3, USP36, SPIRE1, ISCU, EIF1B, TRIB3, FLYWCH1, TNFRSF12A, HSPA13, SMAD3, AARS1, TNFRSF10B, CLCN7, COG3, GTF2IRD1, SLC39A14, SOD2, FKBP4, FTH1, TRIM16L, ALDH1L2, CLIP4, SYNE1, LMAN1, ATP9A,
NFE2L2, ARHGEF2, GARS1, AKR1B1, DNAJB9, RGS3, ATF4, UBE2Z, MAFG, CEBPG, NLRP1, XBP1, TNFAIP2, PPP1R15A, AKNA, SARS1, TRPM4, CLGN, TMBIM6, TMEM268, SLC1A5, NFKB2, ME2, NUCB2, PRKAB2,
FNBP4, PCLO, ATXN1, WASH5P, PPDPF, HSPA1A, GOLGA3, PARP12, NCOA3, COG5, KLHL21, PIM3, STC2, COL6A2, RELB, ADAM17, MAFF, MTHFD2, CCL2, BLVRB, SRXN1, PARP14, LARP6, GSDME, IRAK2,
OGT, ABL2, DLX2, NFKBIA, LGALS3, PCNX2, JUNB, TOM1, NGFR, SEC61A1, PKD1, SLC12A7, VEGFA, SERP1, FLRT1, RAPH1, HSPA9, SYVN1, ERN1, TXNRD1, CANX, TCEA1, UCHL1, HMOX1, TARS1,
PLK3, ZNF469, UBC, DUSP15, VAT1, PTGS2, IRF1, RACK1, RNF213, CCPG1, NFKBIZ, TNFAIP3, GOT1, CCN1, CYP4V2, PDXDC1, UNKL, AIFM2, TPP1, APOL6, GADD45A, SYNGR2, DRAM1, APOL2, GOSR2,
FTL, PTX3, PSAP, NFE2L1, HSPA5, PYCR1, TRIM56, CTSD, COX7A2L, VPS13A, IGFBP3, SLC6A9, AP000769.1, IFRD1, PLA2G12A, TP53, SHMT2, NIBAN1, CELSR1, JOSD1, ME1, NPIPB5, DNHD1, YARS1, C11orf24,
CDC42EP1, LIF, SLC7A1, CSF1, ZC3H12A, SPAG9, TIPARP, SDC4, TMEM230, WBP2, RRAGD, TTC3, HERPUD1, EIF1, XPOT, HDLBP, GHITM, GFPT1, PCK2, HSPA1B, WARS1, TXNIP, NAMPT, IDH1, CD55,
MARS1, MFSD12, CXCL3, SLC22A15, PGM3, GSR, TRIM25, FAT1, NFIL3, CALCOCO2, JAG1, EPB41, IARS1, YIF1A, HMGA1, ITPR1, ASNS, DNAJC10, HPCAL1, GOLGA2P7, CBS, PREPL, DNAJA3, AHRR, CTNNA1,
UPP1, PSAT1, CXCL8, PNRC1, GTPBP2, RP11-958N24.1, CTSL, SEL1L, DDIT3, SQSTM1, FOSL1, CXCL1, CCNI, PGS1, ARF4, FADS3, ATF3, LCN2, VMP1, PLEKHH2, CHAC1, SESN2, HEMK1, SLC3A2, TNPO3,
TPT1, GDF15, EPRS1, ADGRG1, OSGIN1, MAP1LC3B, EEF1A1, SLC16A6, ABCC3, CALCOCO1, ABCA1, IER3, ICAM1, SLFN5, ECPAS, SLC38A1, P4HA2, ARFGAP1, ARHGAP35, KDM6B, GSAP, TRIM16, DDR2, OPTN, MT1X

Gene list: Anticancer Potential Udca Gbm GSE143798 1
Study: GSE143798
